Organism: Homo sapiens
Source: Enrichr library Sciplex Drug Perturbation Signatures 2025
Set type: genes differentially expressed after treatment with a drug or compound
Resource: https://jaspar.elixir.no/

Up-regulated or higher (494):
KPNA6, ZFAND6, BUB1, CNOT4, MYO1D, MFSD11, ANKRD11, MBTD1, CCNF, PIP5K1A, STXBP5, SLCO2B1, ST8SIA6, SRPK2, LRP5, ANO10, SMAD2, PCYOX1, ANKIB1, PKIB, KIF15, UBE3C, TMEM245, ELOF1, ZFPM2,
ANKRD17, ELAPOR2, FADS2, METTL15, IL23R, EXOC1, RNF130, PIK3CB, UBE2V2, PACSIN2, KAT6B, PTPN11, HOMER2, GMEB1, LDAH, ZNF407, HEPH, NPL, ABHD18, LYL1, BIRC6, ZNF652, PDZD8, HS2ST1, CDC42BPA,
RNF138, COA1, PRAME, SNX13, SPTBN2, HBG1, MORF4L2, VPS13D, FGD6, INTS7, ARHGAP15, KIAA0513, DDB1, MZF1, THOC2, NAA25, ELF2, MACF1, ATXN7L1, DYNC2I1, MED15, KCTD20, SERPINH1, DYNC1LI2, HIPK2,
PTGES3, TNRC6B, RAB31, CAMK2G, CDK13, ST3GAL2, INO80D, INTS6L, VAMP4, LRSAM1, SCAPER, SPAST, SNRNP70, LONP2, ABO, DYRK1A, EPS15, NBAS, ABCC4, SSX2IP, ANKRD36, TAPBP, GTF2I, ETFA, R3HDM1,
PRRC2B, CEP152, LCORL, YIPF4, PEAK1, RPS6KA3, XRRA1, LRCH3, LUC7L3, HCFC1, BFAR, KATNIP, HBG2, RPL37A, CHAF1A, POLA2, NOL10, NDUFAF6, GOT2, TAF15, BLVRB, SNF8, MSN, AGAP3, PDLIM5,
LUC7L, GLG1, ZFC3H1, KDM6A, STYXL1, PRP4K, FAM13B, RPL11, PFN1, IL6ST, L3MBTL2, ECI1, HIP1, DCAF10, SLC44A5, TCF20, CHPT1, FRMD8, ZNF800, RBM33, FLOT1, UPF2, TMEM217, SLC39A11, RABL6,
KANSL1, FANCL, AHCYL2, PDPK1, CASP6, ATF7IP2, NME7, ZBTB20, GALNT5, CREBBP, UBE2L3, EZH1, MYO3B, MARF1, DDX6, TTC3, SEC13, BAZ1B, DOCK8, SIPA1L3, ANK3, VPS50, KMT2A, TMEM131L, ZNF500,
SMARCC2, CFDP1, FBXL20, DIP2B, MAU2, USP48, PRDX5, HDAC3, PDCD6IP, SLC35E2B, GPBP1L1, ZBTB44, RPL23A, CAMKMT, PHF21A, PKM, MTERF1, RAB1A, CMBL, CPSF7, ROBO2, GDNF, ATG10, SMIM8, ZHX3,
CLCN3, GOLGA2, SENP1, ARRB1, ABL2, GRIK1, ABHD2, DKC1, CLIC4, BCLAF1, BPTF, JUP, ADGRB3, TLK1, DNAJC8, EIF3A, TRAM2, PI4KA, RCC1, RSBN1, SHLD2, AMBRA1, RPL7A, MYCBP2, GNAQ,
APPBP2, DENND4A, NOB1, KIAA0232, PCGF3, SNX9, INO80, CLASP1, BTAF1, AMMECR1, ATL2, ANP32B, MTHFD2, BRWD1, TFDP2, MYO19, FAM222B, GTPBP2, RNF24, DMD, ZER1, KIAA1958, MFSD2B, SCYL2, PANK2,
IL27RA, RABGAP1L, ARFGEF2, PILRB, MAD1L1, ZNF782, APTX, CEPT1, TRIM33, SPECC1, SLC38A12, VCL, KAT2B, ZNF791, MARCHF6, HERC4, ADAMTS3, PPHLN1, TSTD2, RPAP2, PLA2G12A, SHPRH, RHOT1, SCMH1, NCOR1,
ARID4B, ADGRV1, BCAS3, HBS1L, MYADM, P2RX1, ELP2, IGBP1, MRTFB, CENPF, UBE3D, UBN1, MACROD1, NUCKS1, BRIP1, NR2C2, RPS9, SESN1, AGAP1, PWWP3A, PCBD2, RSRP1, UBR3, AIG1, STIM1,
RAB8B, BAZ1A, ABCA3, EVI5, BSG, OR2AT4, EPC2, AGO3, CARS2, CSTPP1, STRN3, GPR137, RUNX1, LMNA, RPL37, UBAP1, GOLPH3, G3BP2, WAC, XPO1, CAPN7, EIF4G2, MFSD6, PTPRJ, WDR44,
ZNF789, TANK, PNISR, NPHP4, JARID2, PCNT, PTEN, TPST2, TMEM63A, MAVS, EEF1D, DCAF1, IPO9, HDAC8, CLEC16A, SYNJ2, SUSD6, MPHOSPH8, PDE7A, KSR1, TXK, FOXK2, FLOT2, HAUS6, ETV1,
RERE, TBCK, DAZAP1, ARID3A, VWDE, DNAJC5, ATP5MC3, KDM1A, UBE2E1, RAB27B, PLEKHA5, EHMT1, ZDHHC14, ASAP1, ARHGAP6, NSD2, ETV6, VWA8, NKTR, SIN3A, DROSHA, UBE2G1, NCEH1, NECTIN2, PPP2CB,
TMEM131, NAA35, DPEP2, UNC13D, SERINC1, MAP4K4, NOL4L, ATM, YTHDF2, CDK8, PPP1R9B, LRIG1, CNST, TTBK2, AGO2, APOO, GSE1, DCTN4, ZNF280D, FARS2, WRN, LMO2, NUP160, POGZ, TOP2B,
SMC6, MNAT1, SFMBT2, PSPC1, ATP2B4, PSMD4, DHRS3, CAND1, RAD23B, RABGEF1, FHIT, RPS6KC1, OTUD4, WWOX, SERPINB9, TMEM41A, BRAF, MUSK, DSCAM, RICTOR, SMIM44, ODR4, SEPTIN6, BMAL2, MKRN1,
CHCHD3, DYM, CD84, ZDHHC17, PCM1, HERC1, TANGO2, TEX15, PHACTR4, ATG5, CUX1, TGFB1, TRPS1, FBXW2, PACRGL, B3GALNT2, MYO1E, TLK2, ACSM3, ITFG1, CC2D1A, SMAD3, ZNF638, SUFU, CEP350,
USP25, COP1, MINDY3, CERT1, CORO1C, USP54, RFX3, KHSRP, RCOR1, SLC33A1, TAOK1, LTBP1, USP8, DNAH14, USP33, IMMP2L, SRSF10, IP6K1, PRKAR2B, KIF1B, CPEB3, RYBP, SNRPA, GPC5, EIF3E,
TAX1BP1, TET1, BAZ2B, RBM4, ZMYM4, MAP3K5, ARL15, MEF2C, GGA1, NFIA, POLE2, TMEM250, ANGPT1, NUP62, TMED10, DCAF7, MED27, RPS20, AFF1

Down-regulated or lower (500):
AAK1, ABCC1, ABL1, ACAP2, ACTN1, ACTN4, ADGRE2, ADNP, AFF4, AFG2A, AGPAT4, AHDC1, ALDH1A2, ANKRD26, ANTXR2, AOPEP, AP1G1, AP3D1, APBA2, ARHGAP11B, ARHGAP17, ARID1A, ARID1B, ARL6IP6, ARPC2,
ASH1L, ATAD2, ATAD2B, ATAD3B, ATP2C1, ATP5MJ, ATP6V1E1, ATXN10, B4GALT5, BACH2, BAIAP2L1, BCAP31, BCAT1, BCL2L1, BCR, BLM, BTBD7, CALN1, CALR, CALU, CAP1, CARS1, CASS4, CBFB, CCDC12,
CCDC125, CCDC88A, CCT8, CDC123, CDC14A, CDC45, CDCA2, CDK5RAP2, CENPE, CEP170, CEP295, CEP85, CFH, CHD9, CHST11, CKAP5, CLIP1, CMIP, CNKSR3, COPA, COPB2, CPEB1, CPEB4, CPED1, CREB5,
CRKL, CRLF3, CSDE1, CSE1L, CTNNA1, CTSC, CTSH, CYFIP1, DARS1, DCHS2, DDI2, DDIT4, DDX46, DDX56, DENND5A, DEPDC1B, DHDDS, DHX9, DIAPH1, DIS3L2, DLAT, DNAJC1, DNAJC11, DNAJC7, DNMT3B,
DSG2, DSTYK, DYNC1H1, ECD, ECE1, ECPAS, EDARADD, EEF2, EEFSEC, EIF2B3, EIF3I, EIF3M, EIF4E, EIF4G1, ELOVL5, ELOVL6, ELP6, EML4, ENO1, ENOSF1, EPB41, ERBIN, ERC1, ERC2, ERI3,
ESRRB, ESYT2, EVL, EXOC2, EZH2, FAF1, FAM178B, FASTKD1, FBH1, FBXL13, FBXO17, FDFT1, FDPS, FGF13, FLNA, FLT1, FNBP4, FOSL1, FOXO3, FOXP1, FRYL, FTL, FUCA2, FXR1, GAB2,
GABPB1, GAN, GAPDH, GART, GATA3, GDI2, GGPS1, GMDS, GMPR, GNPDA1, GOLM2, GON4L, GPAT3, GPSM2, GSTCD, GSTP1, H2AC6, HACE1, HADHA, HEATR1, HECTD4, HMBOX1, HMGCS1, HNRNPC, HPCAL1,
HSP90AB1, HSP90B1, HSPA5, HSPA9, HSPD1, HYCC2, IGF2BP2, INSIG1, IPO7, JMJD1C, KCNQ5, KDM1B, KHDRBS1, KIDINS220, KIF11, KIF14, KIF2A, KLHDC10, KMT5B, KNL1, KNTC1, KPNA1, KPNA4, KPNB1, KRT18,
KRT8, LARP1, LARP4B, LARS1, LBR, LCLAT1, LDHA, LDLR, LEPROT, LIMD1, LIMK1, LIN54, LOC112694756, LPCAT3, LPIN2, LRPPRC, LRRFIP1, LRRFIP2, LYN, LYRM4, MACO1, MACROH2A1, MAGI3, MAML2, MAP3K14,
MAPKAP1, MARCHF3, MAST2, MASTL, MBOAT7, MCM4, MDN1, MED13L, MINDY2, MKI67, MOB1B, MOB3B, MRPL13, MRPL48, MRPS18B, MSH3, MTCL2, MTHFD1L, MTIF2, MTOR, MTX2, MVD, NAP1L1, NCALD, NCAM2,
NCKAP1, NCOA3, NDC1, NDUFAB1, NDUFAF2, NDUFS4, NDUFS5, NEDD4, NF1, NGLY1, NIPBL, NLN, NMU, NOL9, NOP58, NPLOC4, NQO2, NRIP1, NSRP1, NT5DC3, NUBPL, NUCB1, NUDC, NUP210, NUP214,
NUP58, NUSAP1, OCIAD1, OLA1, ORC3, OXCT1, P4HA1, P4HB, PAN3, PARK7, PARVB, PCDH9, PCGF6, PDE4DIP, PDE8A, PDIA4, PDIA6, PDS5A, PDS5B, PFKFB3, PHTF2, PI4KB, PICALM, PIP4K2A, PKP4,
PLEKHB2, PLIN4, POLH, POLK, POLR1B, POM121, POT1, POTEF, PPA1, PPARD, PPARGC1B, PPIB, PPIP5K2, PPM1G, PPM1H, PPP1CA, PPP2R2A, PPP4R3A, PPRC1, PRIM2, PRKAR2A, PRKCA, PRKDC, PRKX, PRMT3,
PROC, PRPF40A, PRR14L, PRRC2C, PSMA1, PSMD14, PSMD8, PTGES2, PTK2B, PTPRB, PTPRS, PUM1, PUM3, RAB11FIP1, RAB18, RABEPK, RABGAP1, RAD18, RAD51B, RAD9A, RAI1, RASA2, RASSF3, RBBP5, RBM15,
RC3H1, RELN, RERG, REV3L, RHBDD2, RHEB, RHOBTB3, RHOH, RIC8B, RIPOR3, RNASE1, RNF168, RNF169, RNF213, ROCK1, RORA, RPL18, RPL35, RPLP0, RPN2, RPRD2, RPS11, RPS19, RPS3, RSF1,
RSL1D1, RSRC1, RTN3, RUVBL2, SACK1A, SAMSN1, SATB2, SBF2, SCAI, SCARB1, SCFD2, SCG3, SCLT1, SCN9A, SDHB, SEC11A, SEL1L, SEMA4B, SENP6, SEPTIN9, SETX, SF3A3, SFPQ, SFTPA2, SFXN1,
SH2B3, SH3D19, SKA2, SKP1, SLC10A7, SLC1A5, SLC25A21, SLC25A37, SLC2A3, SLC30A5, SLC31A1, SLC35D4, SLC38A1, SLC38A10, SLC6A6, SLC6A8, SLC7A5, SLC7A6, SLX4IP, SMARCA4, SMCHD1, SMIM14, SMYD3, SNU13, SORCS1,
SPIDR, SREBF2, SRRM1, SSBP3, ST6GAL1, STAT2, STAT5A, STIL, STK40, SUZ12, TAC4, TAF3, TBCA, TBCE, TCF7L2, TESK2, TET3, TFCP2, TGFBR3, TIMP1, TMC6, TMEM120B, TMEM209, TMEM260, TMEM33,
TMEM39B, TNPO1, TNRC18, TOMM20, TOP1, TOP2A, TOX4, TPR, TRAPPC10, TRIM24, TRMU, TRNT1, TSC22D2, TTI1, TUBA1B, TUBB, TXNDC11, TXNIP, TYW1, UBA2, UBA6, UBAC1, UBE2H, UBE2R2, UBR5,
UGGT2, USP28, USP3, USP32, USP37, VARS1, VMP1, VPS13B, VPS13C, WARS1, WDPCP, WSB1, XYLB, YEATS2, YES1, YIF1B, YWHAB, YWHAG, ZC3H18, ZC3HC1, ZFR, ZMPSTE24, ZMYND8, ZNF654, ZNRF3

Gene set: K562 MERCAPTOPURINE 1ΜM 24H
